Dge Hemophilia Hfix9-R29X Asos GSE99619 2
Mus musculus, Enrichr library RNAseq Automatic GEO Signatures Mouse

Study: GSE99619
Set type: genes differentially expressed between conditions of a GEO RNA-seq study

Up-regulated or higher (250):
1700007E05Rik, 2410004B18Rik, Abcg3, Abi3, Acad12, Adam15, Adar, Adgrb3, Adora1, Aen, Aim2, Akap5, Amz1, Anxa9, Ap1s3, Apoa5, Arhgap17, Arhgap30, Arhgap39, Arid3a, Asap3, Atf7ip, Atg4b, Atp8a1, Atp8b5,
B3gnt9, Basp1, BC023105, Bfar, Btc, C2cd2l, C920009B18Rik, Cabp7, Cald1, Calr, Capn6, Carm1, Ccdc18, Cd274, Cd300ld, Cd44, Cd8b1, Cdc73, Cdk5rap2, Cdkn1a, Cenpk, Cfl1, Chd4, Cisd3, Cln3,
Cmpk2, Cnppd1, Cog5, Col12a1, Col4a1, Commd2, Coq4, Csf2rb, Ctnnal1, Cxcl9, Cybb, Ddx54, Deaf1, Dedd, Defb1, Dhrsx, Dnase2a, Dusp19, Eef2kmt, Egfl7, Ehd2, Eid1, Eif4e3, Elp6, Ercc3,
Erf, Fam111a, Fam32a, Fam50a, Fau, Fcf1, Fcgr1, Fermt1, Fgl2, Fmn1, Fyb2, Gbp6, Gbp9, Gfod2, Gm10330, Gm11346, Gm12599, Gm14049, Gm14735, Gm15878, Gm16523, Gm18716, Gm4204, Gm5403, Gm6142,
Gm9964, Gpnmb, Gps2, Grn, Gtf2ird2, Gvin1, Gvin2, Gzma, H2-D1, H2-Q4, H2-Q7, H2-T10, H2-T22, Haus8, Heatr6, Hepacam2, Hip1r, Hspd1-ps3, Ica1l, Ifi44, Ikbke, Il18bp, Il27, Irak1bp1, Ist1,
Itsn2, Kif23, Leng1, Lgals3, Lpl, Lrba, Ly6a, Ly6e, Manf, Map9, Mars1, Mob2, Mrpl45, Ms4a6b, Msr1, Mtfr1l, Mto1, Mxra7, Myo5a, Myo9a, Nbea, Ncf1, Ncln, Nhlh2, Oas1a,
Odad1, Ormdl3, Oxsm, P2rx4, Parva, Pclaf, Pdrg1, Pet117, Pex11a, Phox2a, Pilra, Plaat3, Plek, Plekhm2, Pltp, Pms2, Rpa2, Pou3f1, Ppp1r12b, Prc1, Psmf1, Ptms, Ptprc, Pycard, Qtman,
Rabl6, Ralb, Rcan1, Rgs1, Rgs2, Rgs3, Rit1, Rnd1, Rnf128, Rock2, Rpl3-ps1, Rsad2, Sack1g, Sec22b, Serinc4, Setd7, Sh3pxd2b, Sirpa, Slc15a3, Slc1a3, Slc39a3, Slc43a2, Slc48a1, Smox, Snhg11,
Sox4, Sparc, Spats2l, Spry2, Srgap1, Srxn1, Stat1, Stip1, Stx17, Supt5, Supt7l, Suv39h2, Syndig1l, Taf6l, Tbck, Tgtp2, Tmem181b-ps, Tmem186, Tnfaip2, Tnfrsf10b, Top2a, Tpcn2, Tra2b, Trim12c, Trim2,
Trpm2, Tuba8, Twnk, Tyms, Ube2l6, Ubxn4, Ugdh, Ugt2b37, Unc13a, Upf3b, Urm1, Vav1, Vcam1, Veph1, Vps18, Wasf2, Yars1, Ybey, Zcchc8, Zdhhc8, Zeb2, Zfp345, Zfp457, Zfp991, Zmynd19

Down-regulated or lower (249):
Aamdc, Aass, Abcd3, Acaa1b, Acad11, Acly, Acot1, Acot12, Acp1, Acsl5, Adh1, Adk, Adra1b, Afm, Ahcy, Aifm1, Akap11, Alb, Aldh1a1, Ambp, Amy1, Antxr2, Apip, Apoa1, Apoa2,
Apoc1, Apoh, Apon, Arg1, Arhgap42, Atp13a3, Atp5mc3, Atp5mj, Atp5mk, Atp5pd, Atp5pf, Bbip1, Bkgd, Brap, C8g, Cds2, Cert1, Ces1d, Ces1f, Ces2a, Ces2e, Ces2g, Chchd2, Chp1, Cmbl,
Cnot2, Cnot4, Cops7a, Cox7c, Crebzf, Cxcl12, Cyp2c23, Cyp2c29, Cyp2c50, Cyp2e1, Cyp2j5, Cyp4f14, Cyp51, Dbi, Decr2, Depdc7, Dhrs4, Dlc1, Dock7, Dpp4, Dpys, Dusp16, Eef1a1, Eepd1, Enpep,
Epas1, Hlf, Ephx2, Errfi1, Etfa, F2, F5, Fabp1, Fbp1, Fbxl2, Fbxo22, Fga, Fgb, Fgg, Foxo1, Fth1, Rufy3, Gabbr2, Gabpb1, Gc, Gcdh, Ggh, Ghr, Glipr1, Glo1, Gls2,
Gm29216, GM9864, Gnmt, Gpcpd1, Gphr, Gstm1, Gstt3, H2bc4, Hacl1, Hadh, Hebp1, Hectd2, Hgfac, Hint2, Hmgn1, Hpd, Hs3st3b1, Hsd11b1, Idh3b, Idi1, Ido2, Igip, Ipo5, Isoc1, Itih2,
Itih4, Lamp2, Lasp1, Ldlrad3, Lifr, Lonp2, Lrp6, Marchf6, Met, Mgam, Mgll, Mgst1, Mmd, mt-Atp6, mt-Co2, mt-Cytb, mt-Nd1, mt-Nd3, mt-Nd4, Mup14, N4bp2l1, Naca, Nat8f1, Ndufa1, Ndufa5,
Ndufa6, Ndufb11, Ndufb2, Ndufb3, Ndufb5, Ndufb9, Ndufc2, Nfib, Nit1, Nme2, Nme3, Hrg, Oat, Orm1, Otud5, Pah, Paox, Pax9, Pck1, Pcyt1a, Pdcd4, Pglyrp2, Pgrmc1, Phyh, Pid1,
Pipox, Rbp4, Polr2k, Pon1, Ppia, Prkag2, Prl8a1, Proc, Ptprf, Pygl, Pzp2, Qdpr, Ramac, Rbpms2, Reep6, Retsat, Rgn, Rida, Riox2, Rmnd5a, Rpl13, Rpl13a, Rpl30, Rpl36a, Rpl4,
Rpl7a, Rps17, Rps2, Rps21, Rps27a, Rps4x, Sc5d, Sdc2, Sdhc, Sepsecs, Serpina1a, Serpina1b, Serpina1c, Serpina1d, Serpina3k, Sh3d19, Slc10a1, Slc1a2, Slc25a3, Slc25a5, Slc60a2a, Slco1b2, Smim19, Spp2, Sqor,
Ssbp1, St3gal5, Suclg1, Tbl1xr1, Me1, Tmbim6, Tmem254, Tomm40l, Tram1, Trp53inp2, Ttpa, U2af1, Ugt1a7c, Ugt2a3, Ugt3a2, Uqcrb, Urod, Usf2, Wdr75, Wfdc21, Yipf6, Zbtb18, Zkscan17
